Organism: Homo sapiens
Source: Enrichr library LINCS L1000 Chem Pert
Set type: genes differentially expressed after treatment with a drug or compound
Resource: https://clue.io/

Up-regulated or higher (76):
ADAMTS8, ADCK2, ADCYAP1R1, ALDOC, APOA1, ARHGAP28, ARHGEF16, ARL2BP, ARMCX6, ASAP2, ATP8B2, BIN3, BMP15, CACNA1D, CACNA1G, CD4, CEP68, CLU, COL4A3, DECR2, DR1, DTNA, ENSA, EPB41L1, FOXM1,
GPR85, GRK6, HAVCR1, HIC2, HTATSF1, HTR3A, IER3IP1, IFNGR1, IL16, IL17RB, IL22RA1, KDM4A, KIF15, KNL1, LDOC1, MFNG, MIA2, MMP1, NPR2, NPY, NPY4R, NRIP1, NRXN3, P2RY2, PATJ,
PIGF, PMPCB, PODNL1, PPFIBP2, PPIA, PSMA7, PTPN2, RASA1, SHTN1, TBX10, TERF1, TMEM144, TMPRSS3, TRAM2, ULK2, WASHC3, ZNF83, ZNF839, ZNF84, ZNF93, ZNHIT1, ZNRF4, ZP2, ZPBP, ZRSR2,
ZSCAN12

Down-regulated or lower (121):
HLTF, PNLIPRP2, COX5B, PMPCA, NFIL3, CDK2, RBM6, EIF1, NPRL2, PIN1, HNRNPH3, ABCC6, CCDC40, AQP1, TIMM17B, CADM4, COBLL1, XPNPEP2, CHRNG, HADHB, EAF2, DOCK4, AKR1C1, ADM, MAPKBP1,
CCDC33, PCK2, HLA-DRA, PRB1, EPM2A, FAM13A, DOCK6, TOMM70, ARID4B, DFFB, FBLN5, RSRP1, IKBKE, CHP2, ABCG1, ST3GAL6, UBE2J1, INPP1, PAK6, OXA1L, ZNF586, HNRNPH2, CCDC81, CD163, CALCOCO1,
DLG3, TPD52L2, BECN1, ACTG1, DNAH17, PLA2G4A, HLF, CEP83, ADRB2, ABCC5, CCDC106, PSME2, CDC14B, SOX11, BMP7, CEP57, CLDN3, CTSD, CCL18, SKIC2, ADSL, PRKCD, MNAT1, NPC1, RAP1GAP,
EPS8, ALOX5AP, LAMA3, CDC42EP4, ADSS2, BACE2, ADGRE5, AQP7, COL4A3, NR2F6, PMP22, HSD17B12, CRLF2, DDX28, RBM15B, CCL5, HS2ST1, IL1B, NTRK2, B4GALT1, EXTL1, BRCA1, GSTZ1, DCPS, RAI14,
AP1M2, C2, AOX1, ASF1B, ASPM, EHMT1, AP3S2, HOXD10, ASIC2, GATA3, RARB, NPBWR2, CCHCR1, ADRB3, BTBD3, ATP6V0A2, C6orf47, GP2, DNAJC4, HDC, CREB3L1

Set: CPC006 NCIH508 6H-minoxidil-10.0
